Organism: Homo sapiens
Source: Enrichr library LINCS L1000 Chem Pert
Set type: genes differentially expressed after treatment with a drug or compound
Resource: https://clue.io/

Up-regulated or higher (214):
AAK1, ABCC3, ABCG4, ABR, ABRAXAS2, ACADL, ACOX1, ADCK2, ADCYAP1, ADSL, AGPAT1, AGRN, AHCYL2, AIRIM, AKAP17A, AKR1C3, ALDH18A1, ALG12, ALOXE3, ALPG, ANK2, ANKRA2, ANXA11, AP1S1, APAF1,
APBB2, APLNR, APOE, ARHGAP11A, ARHGAP28, ARID1A, ARL4C, ASIP, ASRGL1, ATAD2, ATF4, ATF7IP, ATP5PF, ATP6V0A1, ATP6V0A2, ATXN2L, AURKA, BAX, BBX, BIRC2, BNIP3, C10orf95, CA12, CA5BP1, CACNA1D,
CACNA1F, CAPN1, CAPN9, CAPRIN1, CCDC144A, CCKBR, CCL19, CCNA1, CCNA2, CCND2, CD163, CD164, CD2BP2, CD300A, CD3E, CD4, CD8B, CDC20, CDC5L, CDK13, CDKN2A, CDKN2D, CEP68, CEP85, CFH,
CHERP, CHIT1, CHMP4A, CHRNA2, CIB2, CLEC16A, CLU, CMPK1, CNPPD1, COL18A1, COL1A1, COPS7B, COPS8, COPZ2, CPNE3, CPNE6, CREG1, CRH, CRISP1, CRTAP, CSNK1G2, CTBP1, CTNNA1, CXCL10, CXCL11,
CXCL3, CYP2A6, CYP2E1, DAPK1, DBH, DCLK1, DDX52, DENND5B, DHRS12, DHX38, DICER1, DKFZP434A062, DLGAP1, DMTN, DNAH3, DNMT3L, DOCK2, DPM2, DST, DUSP1, DUSP22, ELK1, EN2, ENSA, EPOR,
EPS8L1, F10, FBXO24, FCGR2C, FRS2, FSHB, FUT1, GADD45A, GALC, GHR, GNAI3, GP9, GRK6, GRN, GRTP1, GTF2H3, H2AX, HBS1L, HFE, HIGD1B, HMOX2, HSPH1, HTR5A, IGFBP1, IGHM,
IKBKE, ISOC1, ITGA4, ITGB4, JAG2, KAT2B, KCNK7, LHCGR, LHFPL6, LIMCH1, LIN7A, LOC220594, MAMLD1, MAP3K4, MELK, MIA2, MXI1, NEU2, NFIB, NOP14-AS1, NOTCH1, NPM1, NR2F6, NRG1, NUP188,
OGFRL1, OR1D2, PACSIN3, PAGR1, PLPBP, PLS1, PLXDC1, PLXND1, PODXL, PPIG, PPP1R3D, PPP4C, PPP6R1, PROM1, PRPF18, PTK2B, PTPRC, RAB3GAP2, RELB, SLC27A3, SLC30A10, SLC38A6, SOD2, SPIDR, SRPK3,
TAF7L, TALDO1, TANC2, TBC1D9B, TCF20, TEDC2, TFDP2, TMEM156, VCAM1, VWA7, WIPI1, ZNF586, ZNF593, ZWINT

Down-regulated or lower (158):
AASDHPPT, ABLIM1, ACO2, ACTR2, ADD3, ADSL, AGK, AKAP13, ALDOC, AP1M2, ARAP2, ARHGAP25, ARHGAP32, ARHGAP33, ARHGEF12, ARHGEF17, ARID4B, ASAH1, ASB4, ASB9, ASGR1, ASMT, ASPN, ATAT1, ATG9A,
ATP2A3, ATP2C1, ATP5MG, ATP9A, B3GALT1, BAHCC1, BBS4, BCAM, BMP4, BMP7, BPHL, BRD3, BUB1, CALM1, CASP3, CBLB, CCDC93, CCHCR1, CCNB2, CCNT2, CD3G, CD4, CDK5RAP3, CELA2B, CGGBP1,
CHD3, CISD1, CLCNKB, CLEC7A, CLIC3, CREB3L1, CROCC, CSPG5, CTSE, CYFIP2, CYP2A7P1, DAXX, DBP, DICER1, DIP2C, DIPK2B, DKK3, DMAC2L, DNAH17, DNAI2, DNAJA2, DNAJC4, DOCK6, DSP, DTX3,
EIF5A, ELK4, ELOVL2, ERAP1, ERG28, EXOSC4, EYA2, FAM171A1, FAM222B, FBLN2, FBXO11, FDFT1, FERMT2, FHL2, FKBP1A, FN1, GABRR2, GAL, GAPDH, GNG11, GNPAT, GPR137, GPR161, HBB, HFE,
HINT1, HIP1R, HLA-DMA, HLA-DRA, HRH3, HS3ST3A1, IFNA2, JMJD6, KBTBD2, KCND3, KCNK5, KRT8P12, LINC01565, LPGAT1, LSM14A, METRN, METTL4, MNAT1, MOG, MYO10, NOC2L, NPRL3, NUP214, NUSAP1, OXA1L,
P2RY13, PCM1, PDE4DIP, POLR1HASP, PRDX6, PTGES, PUM2, PUS7L, QKI, RAB3GAP1, RAC2, RFX5, RPAP1, SMNDC1, SNX11, STAT5B, TMCO1, TMEM59L, TRAPPC6A, TRIO, VAV3, WNT6, ZNF395, ZNF783, ZNF839,
ZNF84, ZNHIT1, ZNHIT2, ZNHIT6, ZNRF4, ZP2, ZRSR2, ZSCAN12

Gene list: CPC019 MCF7 6H-trichostatin a-10.0
